Organism: Homo sapiens
Source: Enrichr library RummaGEO DrugPerturbations 2025
Set type: genes differentially expressed after treatment with a drug or compound
Resource: https://rummageo.com/

Up-regulated or higher (711):
P2RX7 RAB32 TYROBP AXIN2 SHC3 CDK14 WWC3 CD82 S100A4 FNDC3B PLEKHH3 PROK2 EDEM2 MERTK RBM47 ZEB2 GRK5 GAS7 EPAS1 LHX6 NHSL2 TBC1D4 GK CRACDL DISP3
NEDD4L LRCH1 SETD7 ELOVL3 HADHA ABHD8 EVI2B AKNA TMEM106B CYBRD1 DDA1 ATP10D FNIP2 C5orf63 NDRG1 GPR153 SMIM14 OS9 RAB3GAP1 DLK1 FRMD3 ODAD2 NLRP3 DLL1 UGDH
FCGR2A RRAS SV2B DHX34 SQSTM1 SERPINB8 TMEM164 NBPF8 PPP1R26 STOX2 CYP51A1 SUCLG2 MBNL1 GRK3 EOGT GCHFR KREMEN1 OSBPL2 PRKCB CD163L1 ATXN1 APOBEC3B RPS6KA2 MBTPS1 RRAGD
ARL3 ANKLE1 RAB20 PSMD5 BCL2L11 SRGN APLP2 ASCL2 SYK POU4F1 PHACTR3 CHRFAM7A TAX1BP1 TMEM255B SGMS2 CHAMP1 ADAP1 BCOR ARHGEF40 ZNF318 YPEL2 SMARCD3 AK2 CD4 UPP1
TIMP2 COL7A1 IGF2R IGFBP7 VIM CSF3R PLEK ID2 CLEC12B EDEM1 VAMP7 THBD NKG7 DENND1A LYZ NXPE3 SIRT2 RALGAPA2 GAK TSHZ3 RNF130 MMP2 RHOU SCML1 ITGAX
CTSG ARX DPYD ANXA5 IL17RA AMDHD1 OAT TMSB10 PPARG RSPH3 CD276 PAPLN ECM1 DSTYK SLC26A9 FOXF1 PITPNM1 GATM UAP1L1 NBPF19 MICALL2 LILRA6 SUN2 AFF1 INAVA
SPSB1 MPP7 PRAF2 SLCO3A1 PIK3R1 RNASET2 CAMK1 PDCD6IP KIF5C MSRB3 CHSY1 KRT23 HMGN2 LILRA1 TSNAX ZNF506 CNTNAP4 OXER1 ST6GALNAC3 CDC25B COLQ CDA GOLGA7B PGAP1 EZR
STX11 IAH1 MOSPD3 TNFSF13B PRDX2 H6PD MAP3K13 SNN MGST3 IRF2BP2 NCF2 ITPR3 CES1 PAG1 GALNT14 GOLGA8O PLPPR2 UXS1 CSGALNACT2 WDR26 E2F2 HNMT IGSF3 PIK3AP1 CHMP4B
SPON2 GNS SLCO4C1 DOK3 IL10RB BLVRA ABTB3 ARID3A FBXO25 CTNNAL1 GDAP2 TNS3 ITGAL RASSF3 MAP7D3 TANK MYB ALDH3B1 KIAA1191 ASRGL1 C5AR1 ZBTB7B PTPRJ TP53I11 CIMAP1D
PLAU PIP5K1C FBXO38 UQCC5 TBXA2R NPC1 SEPTIN10 SYNE3 LATS2 FCGRT AFF2 ZNF516 LAMP5 SGK1 CDKN2B PIWIL4 LMNA TBC1D8 CALCOCO2 SMPDL3A PDXDC1 ZBTB7A TPX2 ITGA6 BCL6
CBX4 PITPNC1 PLXNA3 CDON STX3 CNN2 NXN RAB4B CCN3 TLR2 PIKFYVE CDKN2D SIRPA REPS2 OTULINL BMPR1A PLXNC1 RIBC2 RAB31 EML1 CAMK2N1 CDK20 SLC9D1 GAS2L3 DGKG
CDYL2 LILRB1 CUEDC1 SIRPB2 TPP2 VCL DMXL2 ARHGAP30 CYTH2 NCF1 DOP1B PODXL RIN1 RAB27A XAGE1A F2RL3 IL6R PRKCSH LRP3 ATP6AP1 TMCO4 DBI UGGT2 PRXL2B TXNIP
SPRY2 PER3 PBK ADRB2 TMSB4X CEBPE MX2 TACC3 ATP6V0E2 C3orf18 GNG7 RAP2A CITED2 TMEM132B MCTP1 FGR SLC25A46 LAMC1 OPLAH COL9A2 MAMLD1 ZNF333 EEPD1 RCBTB1 PCNX1
OSBPL5 TPSAB1 SLC38A1 PAPSS1 SLC23A1 ABCA7 NPTXR CCNO TSPAN14 SUCNR1 RAD23A PTCH1 QSOX1 PPARGC1A RGS12 ABCA3 SH3BP5 CATSPER1 NPTN GOLM1 NRP1 NT5DC3 EIF4E3 AGTPBP1 PPP1R21
EPOR HECA TENT5C SRPX KLHL7 FAM124A USP48 ARHGAP26 FFAR2 CCDC74A YOD1 ARHGEF10L KCNAB2 PRG2 GPR180 RRM2 RAB11FIP1 ECE1 HIP1 MSL3B NMT2 TBC1D9 PHYH TRPM4 CD300LF
MAP3K5 HAT1 CCL3 IFFO2 ANKRD44 ANXA2 CAPN2 HIPK1 CEP164 TPST1 KIF17 KIF4A ACYP2 INSIG1 ANXA6 ARHGEF7 HMGB2 CLSTN1 ELANE GPNMB SPRED2 FAM20C PDPK1 PIP4K2C GPSM2
APMAP C6orf89 SIRPD MFSD6 IL32 RASAL3 PGPEP1 DOCK4 PRKAR2A PLD2 PDE8A PBXIP1 PTPRE LPXN ACACB ASPHD1 RNF175 HBEGF SLC6A6 WNT6 CCL5 KBTBD11 LRPAP1 KCTD7 PTX3
ACOT9 OCRL PXK CEBPA ITSN1 RAB44 FUCA2 STRIP2 CLCN5 SEMA4A DIRAS1 SATB2 PTGER4 RGS22 HAAO MTM1 IRS2 KCNN2 PLTP ST3GAL1 ABCD1 CAB39L EGFL7 PALM2AKAP2 ZNF608
HENMT1 SLC44A1 LYST EPG5 TMEM243 ROPN1B SERPINA1 SAT2 SCD5 NAAA P4HB HCLS1 GALNT6 PRTN3 IKZF1 IQGAP1 SH3PXD2A RBMS1 CD300C ADAM11 NCEH1 AGA LFNG TGIF1 RERE
ZNF804A ANKIB1 FCER1G HEG1 FBXO9 B4GALT5 RNF24 BMP8B GLCCI1 DLX1 PABIR2 COMMD3-BMI1 USP24 CRYBG3 FBXL16 CR1 ARHGEF18 SCARF2 CD1D SERPINB2 GPRIN3 ZCCHC24 PPP1R12C THEMIS2 POLD4
C1orf198 ARFGEF3 CYTH3 INKA2 MAST3 PPM1B MAPK8IP2 CYRIA SULT1A1 RNASE2 PIK3R3 MARCO SHOX2 TRERF1 TDRKH PIMREG SIAE ARAP3 MYO1F SERTAD2 MYCBP2 CLEC1B SMAD3 CCNA1 HRH2
FOXC1 ITPR1 RNASE3 KCNJ5 RASSF4 AAK1 FAM24B MARCHF9 H3C7 PABIR3 NAGK RAPGEF1 CTSZ SNX30 CD93 KIAA0513 GM2A SPINT1 ADA2 SKAP2 ERLIN1 WDR7 HAL MANBA SIGLEC7
SLC25A30 AP1S2 TMEM216 GPR176 MGST1 LRRFIP1 STAC IQSEC2 ADGRA2 NACC2 FNDC10 EGLN1 GLMN RCBTB2 IL10RA ARHGAP17 CKAP4 TBC1D2 PPP1R15A DYSF CHMP1B NFAM1 MRC2 AZU1 SHCBP1
OASL KIF16B DOCK10 C3 OTULIN SPATA12 GLUL GLIS2 RCCD1 IRF3 VLDLR NBPF1 CLEC12A NFATC2IP GFPT1 AP5B1 ARL8B GLIPR2 TDRD7 SLC4A7 CDK2AP2 ARHGAP4 MEGF9 TRAF3IP3 SLFN13
SCPEP1 KCNQ1 RTL8C CST7 TMEM121B STEAP1 TUBB2B SOWAHD NR3C1 FLVCR2 FTL UBQLN2 HS3ST2 STAC3 GATA6 CCDC126 KIF1B ZNF503 ALOX5AP ADAMTSL4 SOX13 TP53INP2 GLYAT AHNAK IMPACT
UBTD1 PODXL2 ARHGEF25 RRAGC MGAT5 CBX8 ENC1 NPTX2 NNT NEO1 RASSF2 KIF3B EMILIN2 GRIN2D MGLL CYP46A1 TNFRSF14 HS1BP3 ABHD17C RASA3 MCUB MYO5A PRSS12 TMEM38A CHKA
FUT7 PRAM1 USP13 CLEC2A MYLIP DENND2D EIF5A2 IL4R EBF3 C1orf162 DPYSL3 PIGU THAP10 HPSE CNOT8 APOC2 NEIL3 S100A10 GALNS PYGL SNTB2 LASP1 SNTB1 CLCF1 IRF5
SORL1 S100A8 HOMER3 SOWAHC KIAA0319L FOSL2 CRYBG1 SRGAP2 SHANK1 E2F8 RETREG1 PLIN2 GRIPAP1 PPFIA1 ZDBF2 NUDT19 SLFN11 SH3KBP1 TENT5A ITGA5 FA2H ORAI2 MMP28 USP51 FAM81A
MVB12B CDC42EP3 TPM1 MPZ TOX4 BCL11B LHX2 MAGED1 SMAD7 ZDHHC18 TLR4

Down-regulated or lower (484):
DYRK1B, TMEM92, PHB2, COL6A1, PGGHG, SAMSN1, CRISPLD1, GSTM2, NKX2-3, IGSF10, CBLN2, B4GALNT4, TNFSF10, MKS1, DDC, MARVELD1, RAB9B, KCNK5, TNFSF8, SERTM2, EPHX4, DEPTOR, ACSM3, SEPTIN11, HEYL,
SPATA31C2, TNFRSF8, GJA1, C4orf50, STON2, E2F3, KBTBD13, MBOAT1, TRIM22, SREBF1, GUCY1B1, LMNB1, SLC3A2, KIF26A, ITM2A, TUT1, GATA2, LSG1, TCF15, EEF2KMT, TIMP3, GFM1, ATP10A, CTU2, CD38,
CYP26B1, RRS1, PRKCQ, RSAD2, SNX19, SYT12, CA8, LIN9, TRAF3IP2, CD200, ZBTB16, ZNF304, TEK, FCER1A, SLC25A27, BEND5, RBPMS, HPSE2, ZNF648, ERG, LTB, FAM13A, EDA2R, CORIN, KIF7,
SYNE1, PKN3, ZFP2, KCNJ4, SOCS3, SLC12A6, FZD8, FJX1, TRIM10, PPM1F, RSAD1, FBN1, ITGA2B, SERPINB6, GBP5, DOK5, QRSL1, IKZF4, KAT2A, SUSD1, UNC5B, SEPTIN2, AKAP6, UBE2G2, PLXDC2,
OSBPL6, FAR2, RAI14, GNAI1, AK8, SLC39A10, ANGPTL6, XPNPEP2, MICALL1, CALN1, HNRNPLL, TRIM15, GALM, MYH10, BACE2, PTPN13, TNFRSF1A, PRR29, EPB41L2, CD40, CD34, RAB15, IL18RAP, DEPP1, CCRL2,
ARRDC5, SYNGAP1, GRWD1, SEC14L1, IL7R, GPAT3, UBE2D2, DUSP9, CD79A, RASGRP3, SLC1A3, CLDN12, FAM117A, ARHGEF5, GDF15, H2AC4, ALDH5A1, HIVEP3, BTN3A3, CASS4, TMEM51, NCOA7, RNF212, ZNF433, GJA5,
ZBTB39, PPCDC, PRSS58, DCP1B, HAPLN3, CARMIL2, THPO, CDCP1, PRPF38B, FMN1, GPA33, P2RX5, ZNF202, EXOSC2, SH3GL3, ATF6, ADCY6, NYNRIN, RPL7L1, LRIG3, PLCH1, SCRIB, SALL1, SPARC, GINS4,
PARP14, VDAC1, EGFL7, CARMIL1, ACTL8, MRM1, GALNT12, CDC42BPG, LGALS3BP, ETS2, TTC28, RNF144A, PHACTR1, PARP15, KRTAP10-2, CSTF2T, AMOTL1, PEX12, CCND2, ITPRIPL1, NIP7, BTBD3, ECPAS, ZNHIT6, MCF2L,
EDARADD, GCSH, GPR17, HOXB6, GIMAP6, SMIM24, ZNF311, GPR141, CCNB1IP1, TMEM200A, HSH2D, AGPAT4, CHST10, NAT10, BACE1, CERS4, TMEM97, WT1, BCCIP, ALDH1A1, AUTS2, EVC, GTF2IRD1, ZFP36L1, KIAA0040,
MTSS2, ZNF530, MRPS18B, PLD4, S100Z, C3AR1, GALNT18, LIN28B, TRUB2, TAGAP, NME8, APOBEC3G, BEGAIN, CD59, IL2RB, KPNB1, TNS1, FUZ, CDKAL1, ADAMTS14, C1QTNF4, SEPTIN6, TFDP2, PRSS2, ZC4H2,
CHRM3, LARS1, MTO1, PDGFD, FAM234B, CNKSR3, EGLN3, HOXB5, DBN1, GLI2, SORT1, DERL3, VPS52, SYTL1, TCF7L2, ARMCX3, ZNF813, CCDC171, KDM3B, GP9, TMEM233, MLC1, ASCC3, PGBD4, VOPP1,
NTSR1, RCL1, HSP90AB1, AVPR1B, PCDHB8, MEF2C, ZNF521, MSI2, PAICS, NTRK3, KRT18, HPGD, KLHL23, CXXC5, ZNF765, PRKX, NFATC1, SLC2A5, ARMCX4, CHMP6, ANGPT2, MACROH2A1, SLC35F2, TMEM109, DIO2,
NOVA2, QPRT, INA, MYC, NFIB, TECTA, GBP4, TAFA2, ABCD4, TRIM24, THTPA, STYK1, RBMS2, CANT1, ATP9A, SPINT2, PRKD3, BCL9, DUOX1, MRPL11, TFAP4, BTN3A1, HSPA4, CASKIN2, WDR3,
SPINK2, AP3M2, ZNF496, CAVIN2, MYCN, ACSL5, ARID2, GAR1, TARBP1, MRC1, OR2A7, ASGR1, HAPLN1, EXOC6B, STC2, CHD7, CABLES1, GPR85, ROBO4, HDAC4, ZNF587B, ADGRG5, BDH2, ERAP2, IGLL1,
SEMA3A, EFNB3, ZIC2, SESN1, CD24, RAPGEF2, E2F7, GNG4, SCARF1, C1RL, ACTR3B, PRR5, TAL1, DOLPP1, LDB2, SPRY1, AJUBA, TP53, POLR1B, ARHGAP20, AK4, ATF4, DNAJC6, FRMD4A, ARHGAP22,
IFI44, ZNF160, CD84, BTG3, KLF17, CRISP3, NCR1, PAQR3, RORA, NAXD, AIG1, SLC33A2, KLHL6, TAS2R43, DRAM1, MED28, ENPP4, CCR5, CACHD1, ELOVL6, PTGFRN, PFAS, ABCB1, RAVER2, MLH3,
SERPING1, USP43, RHBDD3, RIPK2, FER1L6, ZNF613, GPSM1, SYTL4, TUBGCP4, FCHSD2, CIITA, PIEZO2, FRAS1, GAD1, SPNS2, KHDRBS2, EIF4B, ZBTB35, TESPA1, RIPOR2, CTTNBP2, MTMR9, JAM3, SH2D2A, DHX33,
PBX2, PLXNA2, RFX3, GINS3, IGF2BP2, HLF, SLC4A4, USP30, SLC40A1, IVD, F2R, PLK2, COL23A1, OLFM1, ABCC4, PRMT6, ADH1C, LCLAT1, FREM1, NKAIN2, MEIS2, HOMER2, SLC27A2, MRPS27, IRAG2,
LRP6, HOXB4, CLIC5, PLEKHG3, RCN1, FASTKD2, KCTD20, BCL2L1, FOXA2, LRBA, PM20D1, BATF2, RBM19, ZNF823, CFAP20DC, NRXN2, SLC7A1, B3GNT3, HOXB9, NEU3, PCDHB2, DYTN, NBDY, ANO2, ZNF395,
TP53I3, AQP3, CMPK2, CDK6, ENGASE, MAP4K1, HS3ST3A1, TTC7B, NUP50

Gene list: GSE152441,GSE152442 1 V 2 FOLIC ACID HUMAN
Study: GSE152441, GSE152442
